Set: BRD-K87909389_alvocidib_MDAMB231_3_h_1.11_um
Species: Homo sapiens
Database: Harmonizome dataset LINCS L1000 CMAP Signatures of Differentially Expressed Genes for Small Molecules
Set type: small molecule perturbation
Association: gene-small molecule associations by differential expression of gene following small molecule perturbation
Measurement: gene expression by L1000 assay

Increased expression (68):
- 1060P11.3
- ADA2 (adenosine deaminase 2)
- ADGRL2 (adhesion G protein-coupled receptor L2)
- ALDH1A1 (aldehyde dehydrogenase 1 family member A1)
- ALOX5AP (arachidonate 5-lipoxygenase activating protein)
- ASNS (asparagine synthetase (glutamine-hydrolyzing))
- ASRGL1 (asparaginase and isoaspartyl peptidase 1)
- BCHE (butyrylcholinesterase)
- CD14 (CD14 molecule)
- CD200 (CD200 molecule)
- CDH2 (cadherin 2)
- CFI (complement factor I)
- COL1A2 (collagen type I alpha 2 chain)
- COL3A1 (collagen type III alpha 1 chain)
- CSF3R (colony stimulating factor 3 receptor)
- CXCL5 (C-X-C motif chemokine ligand 5)
- CYBB (cytochrome b-245 beta chain)
- DIO2 (iodothyronine deiodinase 2)
- DIRAS3 (DIRAS family GTPase 3)
- DLK1 (delta like non-canonical Notch ligand 1)
- EIF5A (eukaryotic translation initiation factor 5A)
- FMOD (fibromodulin)
- GPC4 (glypican 4)
- GPM6A (glycoprotein M6A)
- GPX3 (glutathione peroxidase 3)
- HAMP (hepcidin antimicrobial peptide)
- HAPLN1 (hyaluronan and proteoglycan link protein 1)
- HBB (hemoglobin subunit beta)
- ID4 (inhibitor of DNA binding 4)
- IGFBP2 (insulin like growth factor binding protein 2)
- IRF8 (interferon regulatory factor 8)
- ISYNA1 (inositol-3-phosphate synthase 1)
- ITM2A (integral membrane protein 2A)
- KDELR3 (KDEL endoplasmic reticulum protein retention receptor 3)
- LAMC1 (laminin subunit gamma 1)
- LIMA1 (LIM domain and actin binding 1)
- LIMCH1 (LIM and calponin homology domains 1)
- LITAF (lipopolysaccharide induced TNF factor)
- LTBP3 (latent transforming growth factor beta binding protein 3)
- LYN (LYN proto-oncogene, Src family tyrosine kinase)
- MAGEA3 (MAGE family member A3)
- MAGEA6 (MAGE family member A6)
- MFAP5 (microfibril associated protein 5)
- MMP7 (matrix metallopeptidase 7)
- MNDA (myeloid cell nuclear differentiation antigen)
- NREP (neuronal regeneration related protein)
- OSBPL9 (oxysterol binding protein like 9)
- PAPSS1 (3'-phosphoadenosine 5'-phosphosulfate synthase 1)
- PDE1A (phosphodiesterase 1A)
- PEG3 (paternally expressed 3)
- PGGHG (protein-glucosylgalactosylhydroxylysine glucosidase)
- PKP4 (plakophilin 4)
- PLS3 (plastin 3)
- POSTN (periostin)
- RASGRP1 (RAS guanyl releasing protein 1)
- RUBCNL (rubicon like autophagy enhancer)
- SCNN1A (sodium channel epithelial 1 subunit alpha)
- SDC2 (syndecan 2)
- SEL1L3 (SEL1L family member 3)
- SEMA3A (semaphorin 3A)
- SERPINE2 (serpin family E member 2)
- STS (steroid sulfatase)
- THBS2 (thrombospondin 2)
- TNFSF10 (TNF superfamily member 10)
- TSPAN12 (tetraspanin 12)
- UCHL1 (ubiquitin C-terminal hydrolase L1)
- UCP2 (uncoupling protein 2)
- VCAN (versican)

Decreased expression (149):
ADM, ADO, ADRB2, AHR, ALDH1A3, ARID4B, ARL4A, ARL4C, ATF3, AURKA, AVPI1, BAG3, BAMBI, BCL10, BMP2, BMP4, BTG1, CCN1, CCN2, CCNE2, CCNF, CCNL1, CD9, CD99, CDC25A,
CDCA4, CDKN1B, CDKN2AIP, CEBPB, CHD1, CHIC2, CITED2, CXCR4, CYP1B1, DDIT4, DDX28, DDX3Y, DKK1, DNAJB1, DUSP1, DUSP2, DUSP4, DUSP5, DUSP6, DYRK2, EIF5, ETS2, FABP5, FOSL1, FOXC1,
FOXD1, FZD7, GADD45A, GADD45B, GATA3, GGNBP2, GSPT2, GTF2B, HES1, HMGCS1, HOXA1, IER2, IER3, IER5, INSIG1, IRS2, ISG20, ISG20L2, ITGA6, JUN, JUNB, KBTBD2, KLF10, KLF2, KLF4,
KLF6, KRT14, KYNU, LDLR, LPIN1, LTF, MAFB, MAFF, MAP7, MARCKS, MAT2A, MCL1, MED17, MYC, NELL2, NET1, NFIL3, NGDN, NKX3-1, NR4A2, NR4A3, NRIP1, NUP62, PEX11A, PHLDA1,
PHLDA2, PLK2, PMAIP1, POLR1C, PTGER4, RAP2B, RBM15, RHOB, RLF, RNF138, RPP38, SCAF8, SERPINB2, SERPINB5, SERTAD2, SESN1, SGK1, SIK1, SLC19A2, SLC20A1, SLC30A1, SLC38A2, SMAD3, SMAD7, SNAI2,
SNRK, SOX9, SPRY2, SRSF7, SUV39H1, TBP, TBX2, TENT5A, TFF1, TGIF1, THBS1, TIPARP, TNFAIP3, TOB1, TSC22D2, UPP1, UTP3, VEGFA, WEE1, YTHDF1, ZCCHC2, ZFP36L1, ZFP36L2, ZNF217
